# Niclosamide (olamine)_SNU-1

Organism: Homo sapiens
Source: Harmonizome dataset Tahoe Therapeutics Tahoe 100M Perturbation Atlas
Set type: drug perturbation
Association: gene-drug perturbation associations by differential expression of gene following drug perturbation
Measurement: gene expression by RNA-seq

Niclosamide (olamine) perturbation in SNU-1 cell line (Tahoe Therapeutics)

Increased expression (100):
ERO1A EEF2 HSPA5 ANK2 GOLGA4 RBPJ ZNF292 EIF4A2 KDM3A NUP58 FLNB SSBP2 LOC112694756 EZR GARS1 ANKRD11 HOOK2 HSPA9 TNFRSF10B MINDY2 ZFAND3 UBA6 JMJD1C ITGB1 PGK1
RNF145 CRIM1 RUSC2 NBAS BNIP3L SESN2 DDIT4 RAB6A P4HA1 P4HB RNMT TMEM65 TTC3 SEC31A COG5 BNIP3 GNPDA1 LDHA CAMTA1 TPD52 WDR45B TXNIP GBE1 DOCK3 RBM39
HELZ RLF HDAC9 INSIG2 LPP PPP1R15A YEATS2 CDC73 EGLN1 VEGFA ZCCHC7 UBR5 PRELID2 CALU CNOT6L FAM13B GPT2 SUCO CLIC4 RHOA KDM2A OGA KMT2E AKAP9 PREPL
TENT4A PFKFB4 EXT1 FAM13A ZMYM2 ZEB1 DENR SRP54 VGLL4 GFPT1 EEF1A1 COPA TMF1 SCD PICALM NAMPT CLIP1 SREBF2 TMSB4X BTAF1 CARS1 HILPDA PSAT1 COPB1 CTNNA1

Decreased expression (100):
PTMA, VCL, HSP90AA1, TPT1, BMP10, FOXP1, HSPH1, RPL35A, B3GALT1, RPS6, GAPDH, RPS8, RBMS3, PKM, CPED1, EGFR, DIAPH3, RPL31, GLI3, RPL34, PDE4B, NBEA, RPL12, S100A4, RPLP1,
RPL23, MKI67, CALM2, RPLP0, HSPB1, NUCKS1, EBNA1BP2, AHNAK, RPL9, RPS24, TM4SF1, CCND1, B2M, RPL26, RPS27A, RPS3, IMMP2L, RFC3, NFKBIA, TNFRSF11B, RPS13, ACTG1, HSPA8, RPL19, CALM1,
LOC102724023, BPTF, RPS21, RPS23, RPLP2, RPL5, KPNB1, ANLN, RPL37A, PDE4D, STAT1, DPYD, TOP2A, GNAS, RPL11, PRUNE2, TUBB4B, ARL6IP1, CAMKMT, RPS14, RPS19, MYO5C, DNAJB1, CYB5B, ALDH3A2,
UNC13A, NAP1L1, TPX2, SLC1A3, TUBA1B, RACK1, SDK1, FUS, SPRY4, HMGB1, S100A10, SEMA3A, EML4, CENPF, RPS25, DNAJA1, SMC4, RPL36A, DEK, CAP1, MACROD2, GPHN, PMEPA1, DGKH, SCLT1
